Organism: Mus musculus
Source: Enrichr library Microbe Perturbations from GEO
Set type: genes differentially expressed after infection
Resource: http://www.ncbi.nlm.nih.gov/geo/

Up-regulated or higher (388):
Serf2 Cnih4 Snapc5 H2-Eb1 Alox5ap Cd9 Erlec1 Gnas Kdm7a Clu Ifit2 Gm12250 Bcl2a1a Atp6v1g1 Slpi Zfp626 Msrb1 Nfil3 Srgn Csf2rb Gabarap Parvb S100a8 Ifitm3 Saa3
Cd38 Crip1 Mcl1 Ccdc28b Fcrl5 Ecm1 Apobec3 Itgb3 Gvin1 Pts Casp4 Gcnt2 Clec4e Ccnd2 Cxcr2 Gabarapl1 Gatad1 Stom Tmem123 G6B Il1r2 Pcmt1 Arhgap18 Gpx4 Isg20
BC005685 Cd37 Ifit3 Tlr13 Itgb1 Bpgm Actg1 Clec4d Lyn Akt3 Mela Sirpa Atox1 Ptgs1 Nt5c3 Pcbd2 Dazap2 Fpr2 Clic4 Cox17 Fcer1g Gbp11 Rida Nrgn Ptgs2
Mir682 Nptn Atp5if1 F5 Arhgap10 Stat1 Fcgr3 Tyrobp Map1lc3b Hpse Sp140 H2-Aa Ywhah Cd226 S100a1 Psmb9 Gzma Ccrl2 Apobec1 Ptprj Lilrb4b Egr1 G6pdx Cfb Tmbim4
Bhlhe41 Ifitm1 Arpc3 Bcap31 Rtcb Itga2b Irgm2 Emp3 Gda Phf11a Rps29 Lamp2 Cd74 Rnasek Ctla4 Gbp2 Cd22 Litaf S100a10 Gvin-ps3 Nampt Tmod3 Ly86 Ly6e Igkv1-117
H2bc4 Ly6g6c Oasl2 Plscr1 Atp6v0e Bcl2a1d Lgals3bp Glrx Rplp1 Snord3b4 Gbp7 Dstn Grn Rgs18 Prkar2b Cxcl2 Ptpn12 Stmp1 Lrg1 Smim3 Calm3 Pde7b Atp6v1f Csf3r Ceacam1
Ccr5 Pira2 Cd300ld Treml1 Ctsz Cdh17 Plaat3 Il1b Grina Trmt112 Ctla2b Asprv1 Dynlt1a Entpd1 Thbs1 Lmnb1 Kif2a Smdt1 Ly6c1 Pou2af1 Myl6 Cox4i1 Cfap68 Cd44 Gsr
Bank1 Ppp1r2 Ppp1r2-ps3 H1f2 Vim Pf4 Sprr2a2 Txndc17 Scpep1 Zbp1 S100a9 Cst3 AB124611 Pdlim1 Zyx Myadm H2-L Cap1 Lgalsl Trim30a Rpl37 Psmb8 Ngp Anxa1 Plaur Ctla2a
Sdcbp Hcls1 Rtn4ip1 Rsad2 Gbp3 Ifi211 Fcgr4 Etfb Clec1b IL1F9 Ccl5 Gm5177 Rac2 Mir223 Gp5 Rtp4 Cd300lf Txn1 H2-DMa Rsu1 Fgl2 Gp9 Cstdc4 Lilrb4a Sftpc
Ctsd Cox5a Nap1l1 Sp140l2 Clic1 Slfn2 Lilra6 Gpx1 Cd84 Lcn2 Plac8 Cd33 Taldo1 Coa5 Fam177a Cd79a Arrdc3 Pygl Mcemp1 Wfdc17 Snap23 Tap1 Jaml C1qc Ltf
Gpcpd1 Cavin2 Ftl1 Pnp2 Tpm2 Sec11c Mrpl33 Ifi30 CLCA4 Tubb1 Arhgef12 Mpeg1 Klra2 Wfdc21 Fabp7 Cald1 S100a11 Plbd1 Tgtp1 Psmb4 Cyb561a3 Srp54c Ndufs5 Cyba Itgam
P2ry12 Pilra Ddx60 Dap Twf1 Esd Pglyrp1 Casp1 Rassf4 Gm10684 Hdc Itga6 Mir692-1 Gng11 Ifi47 Bin3 Tagln2 Clec7a C5ar1 S100a4 Vamp8 Atp5mc2 H2-DMb2 Ifi27l2a Dynlt3
Tpm4 Cd52 Myl9 Mmp8 Creg1 Lsp1 Mmp9 Picalm Themis2 Samhd1 Ifitm6 Mfsd2b Tsc22d1 Psme2 Alox12 Sh3bgrl2 Myl12b Nmi Mxi1 Slc44a1 Fis1 Trem1 Ifitm2 Slfn1 Fbxl5
Lifr I830077J02Rik Arln S100a6 Capg Itm2b Gchfr Upk1b Trim30d Ms4a1 A530040E14Rik H2-Ab1 Irgm1 Ccl6 Retnlg Skap2 1110059E24Rik AW112010 LOC433053 Anxa2 Pram1 Ppbp Trim30b Psca Dhrs7
Rab7 Slfn4 Krtcap2 Sh3bgrl3 Prr13 Gzmb Aldh2 Dusp1 Lsm12 Pfdn5 Irf7 Ly6a LOC100038947 Plp2 Acod1 Psmd14 Hp Gnai2 Lgals1 Ctss Iigp1b Angpt1 Arl5a Fhl1 Plek
Scd1 Fkbp2 Smim14 Gbp2b Camp Nudt4 Snord3a Snap29 Ggct Id2 Nme2 Atp5f1e

Down-regulated or lower (212):
1700001K23Rik, Tcim, 2610005L07Rik, Mm2pr, A130014H13Rik, A630038E17Rik, Aftph, AI503316, Akap8, Anp32a, Anp32b, Anp32e, Aqp11, Arid1a, Arl6ip1, Arpp21, Atf7ip, Atrx, AY036118, Baz1b, Bex3, Bptf, Caprin1, Cbl, Ccr7,
Ccr9, Cd27, Cd28, Cd3d, Cd3e, Cd3g, Cd8a, Cd8b1, Cdk11b, Chd2, Chd3, Chd4, Chtop, Ciart, Clk1, Clk3, Clk4, Cnot1, Cnot6l, Creb1, Csnk2a1, Cul3, Cxcl1, Cxcl13, D130062J21Rik,
D230041D01Rik, Dctn5, Ddx5, Ddx6, Dgka, Dhx15, Dnaja1, Dntt, Dpf2, Dusp10, Dusp22, Dynlrb1, Eif4a2, Eif4g2, Eif5, Endou, Esyt2, Ets1, Evl, Fn1, Frat2, Fubp1, Gatad2b, Gbp8, Glcci1,
Gm10825, Atp6-ps, Gm12191, Gm15466, Gpatch11, Grap2, H2az1, Hba-a1, Hbb-bt, Hbs1l, Hmgn1, Hnrnpa1, Hnrnpa2b1, Hnrnpa3, Hnrnpab, Hnrnpdl, Hnrnpf, Hnrnph1, Hnrnph3, Hnrnpk, Hnrnpu, Hnrnpul2, Hsp90aa1, Hsp90ab1, Hsp90b1,
Hspa8, Hsph1, Ift80, Ikzf1, Il6st, Itk, Itm2a, Itpr2, Iws1, Kmt2a, Kmt5b, Lat, Lbh, Lck, Lef1, Lrch3, Luc7l, Luc7l2, Luc7l3, Macf1, Malat1, Med13, Mier1, Mir207, Mir703,
Mns1, Mtf2, Myb, Nipbl, Nsg2, Nxf1, Ogt, Oser1, Pabpn1, Pan3, Pcna, Pds5a, Phf20l1, Phxr4, Pnisr, Pnn, Ppp1r12a, Prkcq, Prpf4b, Prrc2c, Ptma, Ptprc, Pum2, Rag1, Rasgrp1,
Rbm39, Rbm5, Rbm8a, Rel, Rhoh, Rnase6, Rorc, Rpl30, Rps17, Rras2, Rs5-8s1, Rsrc2, S1pr1, Satb1, Sf1, Sf3b1, Sfpq, Sh3kbp1, Slc25a36, Slc38a2, Slc9a9, Smarca5-ps, Smarce1, Smc3, Smc4,
Snora30, Snora5c, Snora75, Snord95, Snrnp70, Snrpf, Snrpg, Srrm2, Srsf1, Srsf3, Srsf5, Stmn1, Strbp, Supt20, Taf15, Tcf7, Tex261, Themis, Thoc7, Thy1, Tmem258, Tnfaip3, Top2b, Tox, Tpt1,
Tra2b, Trat1, Trav12-2, Trav4d-4, Trp53inp1, Tuba1a, Ube2d2a, Ube2d3, Vezf1, Wnk1, Ythdc1, Znrf1

Gene set: Influenza A_mouse_blood, 6 days post-infection_GSE57384_microbe:304
Study: GSE57384
